Organism: Homo sapiens
Source: Enrichr
Each entry lists hits from tables of published CRISPR screens.

## Mobility box approach pc hybrid, PMC6895793 (Table1)
Genes: UBXN1, HOXA10, DNAAF2, UBE2E3, SPIN1, KRT7, MNAT1

## Tomato ripening fruits stage like, PMC6303401 (Table1)
Genes: ZFP2, RIT2, ACSL4, PPP4R3B, ACS2, PDS

## Tr polyalanine tandem repeats fuzzy, PMC3303744 (Table6)
Genes: SOX3, PABPN1, ZIC2, HOXD13, FOXL2, HOXA13, PHOX2B, RUNX2

## Training scanning funtrpmodel deep mutational, PMC6868392 (Table1)
Genes: L1CAM, TPMT, HSP90AA1, UBE4B, PTEN, BRCA1, PABPC1

## Trans strategy reporting main implementation, PMC5071737 (Table1)
Genes: CD40LG, DMPK, MAPT, HTT, F8, SMN2, CFTR

## Transcriptase reverse reaction polymerase chain, PMC5778688 (Table1)
Genes: COL1A1, DLX3, OSX, DLX5, TWIST1, MSX2, RUNX2

## Transcriptomic radiation ionizing hypothetical conserved, PMC4398503 (Table4)
Genes: RHOF, RHOG, RHOD, RND3, RHOB, RHOC, RHOA

## Transgenes strategies hiv block anti, PMC5344253 (Table1)
Genes: CPSF6, TRIM5, CXCR4, PSIP1, MX2, CCR5

## Transglutaminase constraints nucleotide single number, PMC5332030 (Table1)
Genes: TGM2, TGM1, F13A1, TGM7, TGM6, TGM5, TGM4, TGM3

## Truncation stringent slc lncrna affected, PMC4829315 (Table3)
Genes: SEMA3D, CD9, VAT1L, RORB, CC2D2A, MS4A3

## Ts increase immunogenicity aiming therapy, PMC6966465 (Table2)
Genes: CD40LG, TNFSF8, IL15, CD70, GBP1, CCR7, CIITA

## Tumorigenesis circrnas list, PMC6325800 (Table2)
Genes: PHLPP1, BCL11A, MYC, HPSE, TIMP3, NF1, GFRA1, P21

## Ubiquitome rnf mediating hmgcr deficient, PMC6292692 (Table2)
Genes: NPLOC4, RABGEF1, ANKFY1, FAF2, AMFR, UBE2G2

## Uncertain bavm significance known variants, PMC6161649 (Table2)
Genes: RASA1, ACVRL1, BMPR2, PTPN13, DSCAM, ENG, DSCAML1

## Uninfected transport signalling roots phytohormones, PMC7013992 (Table4)
Genes: MCM8, MCM4, MCM10, MCM5, MCM6, MCM3

## Universal probelibrary assays rt study, PMC6985252 (Table1)
Genes: ACTB, MUC2, STAT1, SMARCA4, SMARCA2, LGR5, VIL1

## Usa stone packaging degeneration aav, PMC7037314 (Table2)
Genes: ABCA4, CDH23, MYO7A, USH2A, CEP290, EYS

## Useful oncology generated animal crispr, PMC4460969 (Table1)
Genes: CEBPA, KMT2C, MECP2, PCSK9, RBFOX3, TP53, ICAM2

## Variants synonymous segregating kbac families, PMC6690583 (Table3)
Genes: SUN3, TECR, LPCAT1, TAX1BP1, PDS5B, NTN1, HAPLN2

## Null pka phosphorylation negative, PMC6391403 (Table2)
Genes: TNS1, EIF4B, PAK2, AHNAK, CFL2, PDLIM5, FBXO42, MYL12B

## Viability transmission mutant lines summary, PMC6020313 (Table2)
Genes: EGFL6, GBX1, CELF2, SALL4, GREB1L, GAS6

## Weaknesses strengths strategies various treatment, PMC6073662 (Table1)
Genes: WWOX, ABCB1, BIRC5, CLDN3, TP53, EGFR, ENDOSTATIN

## Wes homozygosity seven mapping variants, PMC6307780 (Table1)
Genes: BYSL, PCDHAC1, TRIM43B, CPE, POLM, ZNF107, KIF6

## Wild production wt type wall, PMC6037837 (Table1)
Genes: KCNH2, CRHR1, KCNH7, FBP1, IFT74, ACO1, POT1

## Yamamoto published previously al et, PMC6749937 (Table1)
Genes: GBP7, GBP6, HPRT1, GBP3, GBP2, GBP5, GBP4

## Years rice mutagenesis functionally validated, PMC4869004 (Table2)
Genes: ELF1, ADH1A, CLPP, CRL1, TOB1, DNASE1

## Zinc rnai chloride confidence treated, PMC5919732 (Table2)
Genes: NUP358, VPS4A, LEURS, NDC1, GABARAP, ASNS, NUP133

## Zinc rnai chloride confidence treated, PMC5919732 (Table6)
Genes: NUP358, VPS4A, LEURS, NDC1, GABARAP, ASNS, NUP133

## Pcr genotyping qrt sequences primers, PMC6405871 (Table1)
Genes: FIS1, L13A, KCNJ13, OPA1, POLG2, SOD1, SOD2


Collection: Table Mining of CRISPR Studies
